Gene set: Demeclocycline_CHP-212
Species: Homo sapiens
Database: Harmonizome dataset Tahoe Therapeutics Tahoe 100M Perturbation Atlas
Description: Demeclocycline perturbation in CHP-212 cell line (Tahoe Therapeutics)
Set type: drug perturbation
Association: gene-drug perturbation associations by differential expression of gene following drug perturbation
Measurement: gene expression by RNA-seq

Increased expression (100):
- VCL (vinculin)
- FMN1 (formin 1)
- EXT1 (exostosin glycosyltransferase 1)
- AKAP12 (A-kinase anchoring protein 12)
- TLE4 (TLE family member 4, transcriptional corepressor)
- ZSWIM6 (zinc finger SWIM-type containing 6)
- THSD4 (thrombospondin type 1 domain containing 4)
- NALF1 (NALCN channel auxiliary factor 1)
- LSAMP (limbic system associated membrane protein)
- PRKCA (protein kinase C alpha)
- ANTXR1 (ANTXR cell adhesion molecule 1)
- NPAS2 (neuronal PAS domain protein 2)
- PDE3A (phosphodiesterase 3A)
- VMP1 (vacuole membrane protein 1)
- MACF1 (microtubule actin crosslinking factor 1)
- NRG1 (neuregulin 1)
- BCAS3 (BCAS3 microtubule associated cell migration factor)
- BPTF (bromodomain PHD finger transcription factor)
- HIVEP2 (HIVEP zinc finger 2)
- NFAT5 (nuclear factor of activated T cells 5)
- RNF213 (ring finger protein 213)
- PITPNC1 (phosphatidylinositol transfer protein cytoplasmic 1)
- PTPRD (protein tyrosine phosphatase receptor type D)
- DST (dystonin)
- PLAT (plasminogen activator, tissue type)
- ATXN1 (ataxin 1)
- GBE1 (1,4-alpha-glucan branching enzyme 1)
- SLIT2 (slit guidance ligand 2)
- ZNF638 (zinc finger protein 638)
- THBS1 (thrombospondin 1)
- INTS6 (integrator complex subunit 6)
- ZBTB20 (zinc finger and BTB domain containing 20)
- MYO1E (myosin IE)
- MSI2 (musashi RNA binding protein 2)
- TIMP3 (TIMP metallopeptidase inhibitor 3)
- FAM13A (family with sequence similarity 13 member A)
- TRIO (trio Rho guanine nucleotide exchange factor)
- FLT1 (fms related receptor tyrosine kinase 1)
- SDK1 (sidekick cell adhesion molecule 1)
- HNRNPC (heterogeneous nuclear ribonucleoprotein C)
- FERMT2 (FERM domain containing kindlin 2)
- MYH9 (myosin heavy chain 9)
- LPP (LIM domain containing preferred translocation partner in lipoma)
- ITPRID2 (ITPR interacting domain containing 2)
- ASPH (aspartate beta-hydroxylase)
- SMYD3 (SET and MYND domain containing 3)
- STK38L (serine/threonine kinase 38 like)
- HNRNPU (heterogeneous nuclear ribonucleoprotein U)
- ACTN1 (actinin alpha 1)
- TPM1 (tropomyosin 1)
- MCL1 (MCL1 apoptosis regulator, BCL2 family member)
- SMURF2 (SMAD specific E3 ubiquitin protein ligase 2)
- LRFN5 (leucine rich repeat and fibronectin type III domain containing 5)
- FNDC3B (fibronectin type III domain containing 3B)
- PCBP2 (poly(rC) binding protein 2)
- PTPRE (protein tyrosine phosphatase receptor type E)
- PACS1 (phosphofurin acidic cluster sorting protein 1)
- FNDC3A (fibronectin type III domain containing 3A)
- RIGI (RNA sensor RIG-I)
- MBD5 (methyl-CpG binding domain protein 5)
- RAD51B (RAD51 paralog B)
- PTPRK (protein tyrosine phosphatase receptor type K)
- HNRNPA2B1 (heterogeneous nuclear ribonucleoprotein A2/B1)
- RBM20 (RNA binding motif protein 20)
- GLCCI1 (glucocorticoid induced 1)
- IMMP2L (inner mitochondrial membrane peptidase subunit 2)
- CEMIP (cell migration inducing hyaluronidase 1)
- PCBP3 (poly(rC) binding protein 3)
- VPS13B (vacuolar protein sorting 13 homolog B)
- DGKH (diacylglycerol kinase eta)
- RABGAP1L (RAB GTPase activating protein 1 like)
- AGAP1 (ArfGAP with GTPase domain, ankyrin repeat and PH domain 1)
- SP100 (SP100 nuclear body protein)
- MED13 (mediator complex subunit 13)
- AHR (aryl hydrocarbon receptor)
- LIMA1 (LIM domain and actin binding 1)
- SETBP1 (SET binding protein 1)
- CTNND1 (catenin delta 1)
- LUC7L3 (LUC7 like 3 pre-mRNA splicing factor)
- PTPRM (protein tyrosine phosphatase receptor type M)
- CSNK1A1 (casein kinase 1 alpha 1)
- PLOD2 (procollagen-lysine,2-oxoglutarate 5-dioxygenase 2)
- ADARB1 (adenosine deaminase RNA specific B1)
- ZEB1 (zinc finger E-box binding homeobox 1)
- ZC3H11A (zinc finger CCCH-type containing 11A)
- PDE10A (phosphodiesterase 10A)
- ARHGAP9 (Rho GTPase activating protein 9)
- PSD3 (pleckstrin and Sec7 domain containing 3)
- ASH1L (ASH1 like histone lysine methyltransferase)
- PCNX2 (pecanex 2)
- SMAD3 (SMAD family member 3)
- HOMER1 (homer scaffold protein 1)
- TCF12 (transcription factor 12)
- HMBOX1 (homeobox containing 1)
- LRBA (LPS responsive beige-like anchor protein)
- ZC3HAV1 (zinc finger CCCH-type containing, antiviral 1)
- PDLIM5 (PDZ and LIM domain 5)
- APLP2 (amyloid beta precursor like protein 2)
- JMJD1C (jumonji domain containing 1C)
- EGFR (epidermal growth factor receptor)

Decreased expression (100):
IGF2, DDX1, GAPDH, VIM, PTMA, SYT1, COL1A1, LPIN1, HSPA5, ACTG1, GOLGA4, RPL34, TRIB2, MAP1B, RPL35A, CADM2, TMSB10, RPLP1, RPS19, NME2, NREP, TBX2, LGR5, CDC27, KIF21A,
HMGB2, LOC112694756, FOXK2, WDR45B, RPLP0, NUCKS1, ZMYM2, RPS6, LMNA, S100A6, CLTC, GNAS, TCERG1, POTEF, SOS1, LMAN1, TUBB, VDAC1, ATP5F1B, HNRNPK, USP3, PRPF8, RPS11, RPL26, GULP1,
RPL28, RACK1, ACSL3, WSB1, RPS24, CLINT1, ATF4, ETNK1, SCN9A, FTL, VAT1, LGALS1, RPS21, CANX, OGA, HMGA1, ACBD3, RPL19, SRP14, MDM2, PRPF3, KPNB1, NPEPPS, TOB1, FTH1,
INSR, P4HB, CCT8, RPL32, COL6A1, AFMID, MYLK, GARS1, RPL6, HIF1A, IGFBP4, MORF4L1, ZFAND6, ACACA, TPST1, MMP2, RPL4, SLC8A1, NUP160, SETD5, MAX, TMEM123, COIL, BAZ2A, SMARCC1
